# Genes Up-Regulated In Foxp2/Olfm3-expressing Neurons Of R6/2 Vs WT PMID32681824

Organism: Mus musculus
Source: Enrichr library HDSigDB Mouse 2021
Set type: gene signatures collected for Huntington's disease research
Resource: https://www.hdinhd.org/

Genes (242):
Acadsb, Acyp2, Agbl4, Akap6, Ank2, Ankrd12, Apc, Arb2a, Arid5b, Astn1, Atad2b, Baz2b, Bbx, Bicd1, Brinp3, Btaf1, Cacna1b, Cacna2d1, Cadm1, Camk2d, Ccdc85a, Ccnl2, Cdc42bpa, Cdh10, Cdh12,
Cdh18, Cdh2, Cdk14, Cfap54, Chd9, Clasp1, Clasp2, Cmip, Cnot2, Cntn3, Cntn4, Cntn6, Cntnap2, Cog5, Cpeb3, Crebbp, Csmd2, Cux1, Cux2, Dcaf5, Ddx5, Dennd1a, Dmd, Dmxl1, Dnajc1,
Dok6, Dpyd, Dscam, Dscaml1, Dync1i1, Edil3, Eef1a1, Ehbp1, Eif4g3, Elavl3, Eml6, Enah, Epha5, Epha6, Erc1, Exoc6b, Fam193a, Farp1, Fbxl17, Fchsd2, Fgd4, Fgf12, Fmnl2, Foxn3, Frmd4a,
Frmd5, Gabrb1, Garnl3, Gbf1, Gmds, Gnaq, Gnas, Gpatch8, Gpm6a, Gria1, Gria4, Grid2, Grm8, Gsk3b, Guf1, Gulp1, Hcn1, Helz, Hivep3, Hspa8, Igf1r, Ikzf2, Irf2, Itch, Jazf1,
Kansl1, Kcnb2, Kcnc2, Kcnh7, Kif1b, Klc1, Klf12, Klhdc10, Kmt5b, Lhfpl3, Lin7a, Lingo2, Lpp, Lrch3, Lrfn2, Lrfn5, Lrig2, Magi2, Magi3, Map2, Mapk10, Mark3, Mctp1, Med12l, Med13l,
Mei4, Meis1, Memo1, Mgat4c, Mid1, Mitf, Mkln1, Msantd2, Msi2, mt-Co1, mt-Co3, Nalcn, Nav3, Ncam2, Ncoa2, Nipal2, Nkain2, Nkain3, Nlgn1, Npas3, Nr6a1, Nsd3, Nxpe4, Ogt, Osbpl9,
P2ry14, Pafah1b1, Pak5, Pan3, Parp8, Pcdh11x, Pcdh9, Pcsk1n, Pde1a, Pdss2, Pdzrn4, Phf20l1, Phf21a, Pid1, Plcb4, Plxdc2, Ppfia2, Ppm1h, Ppp2r2b, Ppp2r3a, Ppp6r3, Prickle2, Prkca, Prkg1, Prrc2c,
Psme4, Ptbp2, Ptprd, Pum1, Qtman, Ralgapa2, Ralyl, Ranbp17, Rbm39, Rbm5, Rbm6, Rere, Rev3l, Rims1, Rnf216, Rock1, Rsrc1, Rtn3, Rufy3, Scaper, Scn9a, Sema3a, Senp6, Setbp1, Sfmbt2,
Sgip1, Slc8a1, Slit2, Smchd1, Smyd3, Snrnp48, Sntg1, Sobp, Sos2, Sphkap, Srgap2, Srgap3, St7, Stk3, Strn3, Taf15, Tcf4, Tenm3, Thsd7a, Tmem117, Tmem196, Tnr, Tnrc6b, Tra2a, Trip12,
Trip4, Ttc28, Ttr, Ube3a, Usp34, Uty, Vps13a, Wdfy3, Xkr4, Xpr1, Xrn1, Ywhae, Zbtb20, Zc3h12b, Zfhx3, Zfhx4, Zmym4

Study: PMID:32681824
